BRD-K88510285_B675700.cdx_NCIH1836_6.0_h_0.04_um
Homo sapiens, Harmonizome dataset LINCS L1000 CMAP Signatures of Differentially Expressed Genes for Small Molecules

Set type: small molecule perturbation
Association: gene-small molecule associations by differential expression of gene following small molecule perturbation
Measurement: gene expression by L1000 assay

Increased expression (89):
IFRD1 NAMPT SERPINB2 MAFF BAG3 1060P11.3 SLC2A5 MBNL2 PSAP CHI3L1 RPA2 CP FHL1 STC2 LYZ TXNRD1 NIBAN1 PLBD1 GABRP PLIN2 TPBG HSPA1A ITM2A CCNB1IP1 HSPA6
CEMIP CEBPB MMP9 MMP12 SQSTM1 UCHL1 ACTN1 MMP1 SLC5A3 SLC38A2 HSPH1 RHOB H2AC6 TDO2 ABHD4 NQO2 LY75 DNAJA1 NQO1 BLMH FZD7 QPCT AKR1C3 RND3 GALNT12
ATF3 JMJD6 BTN3A2 SLC7A5 PALLD RAD23B TENM1 MLLT11 TBXA2R XIST VAV3 TPST2 SYNM CRYAB ARMCX3 SYT1 OGT SERPINH1 CEACAM1 ANGPT1 DNAJB1 CEACAM6 HERPUD1 MAFB DDIT4
ATP1B1 KRT15 PITX1 NEAT1 TBC1D4 TPD52L1 SPARC ME1 CEACAM5 RCAN1 GATA3 GPX2 DDIT3 SMAGP

Decreased expression (41):
CPA3 PPOX PRDX2 FIS1 RAB2A NTS DICER1 TPSB2 CLDN18 ACKR3 CLIC5 PLK1 SLC16A6 LAMP3 SST NPEPL1 SEMA3B FBXO21 TPSAB1 SPON1 SLC6A8 PLAGL1 RAD51C GPC3 RNASE1
SCAND1 RBP1 COL4A3 SRI RGS5 FBN2 C7 SUV39H1 DDX3Y SLC75A1 CCN5 RPS4Y1 ATP2B1 IFITM2 WIF1 PON2
